Organism: Homo sapiens
Source: Enrichr library LINCS L1000 Chem Pert Consensus Sigs
Set type: genes differentially expressed after treatment with a drug or compound
Resource: https://maayanlab.cloud/sigcom-lincs/#/Download

Up-regulated or higher (245):
ABCC5, ACAP1, ADGRE5, ADH5, ADIRF, ADRB2, AGR2, AK5, ALCAM, ALDH3A2, ALDH5A1, ALDH7A1, ALOX15B, AMIGO2, ARMCX3, ASNS, ATP2B1, ATP5MC2, AUTS2, BCAS1, BCAS3, BCL2, BHLHE41, BLNK, CANT1,
CAPN1, CAPN3, CASD1, CBFA2T3, CCN3, CCNB1IP1, CCND2, CCNG2, CD200, CD82, CD9, CDK5RAP3, CDKN1B, CDKN2A, CEBPG, CELF2, CHN1, CIAO3, CLDN3, CLDN4, CNOT4, COBL, COL9A2, COXFA4, CPE,
CRYBG1, CSF3R, CSRP2, CST3, CSTA, CTNND2, CX3CR1, CXCL5, DBI, DCLK1, DDAH1, DHRS2, DHRS7, DICER1, DNAJC15, DPYSL2, DRAM1, DRC9, EFHD1, EFNB2, EHD3, EIF1AY, EIF2S3, ELMO1, ERAP2,
ERBB3, ESR1, FEZ2, FGF13, FOS, FRY, FST, FXR1, FXYD3, GALC, GALNT3, GALNT7, GNA15, GPER1, GPM6A, GSDMB, GSTZ1, HERPUD1, HGF, HLA-DPA1, HLA-DQA1, HLA-DQB1, HMGN3, HSPA8, IARS2,
IFIT1, IFIT3, IGFBP2, IL17RB, INPP4B, INSIG1, IRS1, IRX5, KCNJ2, KDM5D, KLHL2, KLHL24, KLK10, KLK11, KLK12, KRT13, KRT14, KRT15, KRT19, LGALS1, LGR5, LMO4, LSM5, LTF, MAGI2,
MAL, MAOA, MAP1A, MAP4K4, MAX, MED6, MEF2C, MEPCE, MET, MID1IP1, MLPH, MRPS16, MSMO1, MYB, MYBL1, MYBPC1, MYO5C, NDP, NDUFS7, NEBL, NKX3-1, NOTCH1, NOTCH3, NPC2, NR3C1,
NRN1, NT5E, NTRK2, NUDT1, PCDH9, PCK2, PCLO, PDE4DIP, PFKL, PHYH, PIK3R1, PIP, PLAAT1, PLEKHB1, PLEKHM1, PMP22, PPID, PPP1R3C, PPP3CA, PRPF4, PRUNE2, PSD3, PTGDS, PTPN6, PTPRE,
RAB25, RAD23B, RAPGEF5, RASGRP1, RBM3, RBM47, RFC2, RHOB, RNF167, RPL39L, RPS6KA2, RRAGD, SAP30, SATB1, SATB2, SCGB1D2, SCN3A, SCNN1A, SERP1, SERPINA1, SERTAD2, SH3BGR, SH3BP4, SHMT2, SLC16A6,
SLC38A1, SLC47A1, SNAP25, SNX10, SORBS2, SSBP2, ST6GALNAC2, STAG3, STAP2, STC2, STEAP1, SUGCT, SYT1, TCF4, TFF3, TGFA, TLR4, TMSB15A, TNFRSF14, TNIP1, TNNC1, TNNC2, TPSAB1, TPSB2, TRAF4,
TRIB3, TRPM4, TSPAN7, TSPAN8, TTC39A, TUBB2B, UBE2E3, UGT8, USP13, VDR, WFDC2, WIF1, ZBTB18, ZDHHC11, ZEB2, ZHX2, ZKSCAN1, ZNF24, ZNF423, ZNF430

Down-regulated or lower (246):
ADGRA2, NXN, SNAI2, PTGER3, CLC, PXDN, C1R, PTGIS, CTTN, ARMC9, DNAJA3, HSPB6, EGR2, BNC2, IER3, VDAC1, C1QB, CXCL8, VAT1, CLEC2B, PLTP, STON1, RP2, VCAN, IKBKE,
SLC35F2, C1QA, SPINK1, CD83, COL4A6, CDCA4, PPA1, DCN, PALMD, DCHS1, MS4A4A, MT1M, PAEP, DLD, PUS7, IGF1, PARVA, MFAP2, COL4A5, B4GALT5, CGA, BRD3OS, KRT20, MEOX2, LIMS1,
PHLDA1, PTHLH, RUNX3, MINPP1, GAS1, RGS1, LXN, IGF2BP3, ASAP2, JPT1, ADM, ROR2, HSD17B2, FNBP1L, MYH10, CCNB2, FOXO1, MT1E, TMEM230, FASTKD5, FABP4, TXNDC9, HSP90AA1, CXCL12, OLFML3,
COL5A1, RGCC, PRKACB, RET, PLSCR3, POGLUT2, TCN1, PDE10A, NLRP2, NR4A3, KLF10, MEIS1, WWTR1, LAMA4, BAG4, CASP1, GBP2, KIF20A, LAMA3, PHACTR2, TIAM1, IL7R, RARRES1, SAMSN1, FZD5,
ZNF586, C7, NELL2, MXRA5, MAGEA6, TGM2, MGP, HNRNPAB, PBX1, CD36, PDZD2, THSD7A, NME7, NNMT, LIPG, NID1, RUVBL1, THBD, PDGFD, PSCA, TENM4, TPX2, RGS5, LIMA1, DENND1A,
TGFB1I1, PLAGL1, NDN, RBM34, PCOLCE, ARL14, GCG, ARHGDIB, ITSN1, MCL1, DAXX, FGB, ACTN1, PLIN2, KLRB1, CXCL13, ANXA10, LAMB1, VEGFA, ARPC5, STOM, GAL, WT1, LGALS3BP, IL18,
NSG1, LPL, INSM1, RBP1, MFAP4, FBLN1, TNFRSF21, TMEM158, CCL11, HTN1, CD163, HELLS, AHNAK2, EIF3J, BEX3, NUSAP1, CFB, CRISPLD2, PSMA7, SERPINB9, AGO2, ITIH5, OIP5, BICC1, EIF5,
CXADR, PLK1, MGLL, DEFA4, CSNK1A1, NME1, LYPD1, PIM1, IFRD2, DNM1L, TIMM8B, ATP9A, CAST, CA2, CALD1, CYTIP, SLC2A5, EOGT, MMP19, HOXA10, CFI, PCLAF, GFPT2, SPRY4, SOX11,
SORBS1, PRKAR2B, EIF5A, SNTB2, SERPINE1, GLT8D2, IDO1, SPON2, IGFBP4, VCL, CD96, FILIP1L, THBS1, CD38, ZC3HAV1, EPHA3, PCSK1, ADAM12, BAD, GLIPR1, TUBB, CPVL, STK10, GBP1, MAGEA3,
RAB5IF, OLR1, NAMPT, CH25H, SCG2, LAPTM4B, BTG3, CD93, FOXF1, DNMT3B, SCG5, NPAS2, BID, FAM13B, PEX11A, SFRP1, ELL2, LPAR6, SPSB1, ANXA3, MMD

Set: P-Chloroaniline
